Gene list: CPC005 PC3 6H-bntx maleate-10.0
Species: Homo sapiens
Database: Enrichr library LINCS L1000 Chem Pert
Set type: genes differentially expressed after treatment with a drug or compound
Resource: https://clue.io/

Up-regulated or higher (85):
- C11orf71 (chromosome 11 open reading frame 71)
- UBQLN2 (ubiquilin 2)
- AURKA (aurora kinase A)
- MAN2B1 (mannosidase alpha class 2B member 1)
- WASHC3 (WASH complex subunit 3)
- COL1A2 (collagen type I alpha 2 chain)
- KRT84 (keratin 84)
- FAH (fumarylacetoacetate hydrolase)
- HSP90B1 (heat shock protein 90 beta family member 1)
- HSPH1 (heat shock protein family H (Hsp110) member 1)
- BIRC5 (baculoviral IAP repeat containing 5)
- UBE3B (ubiquitin protein ligase E3B)
- AKAP8L (A-kinase anchoring protein 8 like)
- RB1 (RB transcriptional corepressor 1)
- MELK (maternal embryonic leucine zipper kinase)
- CLN3 (CLN3 lysosomal/endosomal transmembrane protein, battenin)
- LRPAP1 (LDL receptor related protein associated protein 1)
- HEMK1 (HemK methyltransferase 1, mitochondrial release factors N(5)-glutamine)
- POLG2 (DNA polymerase gamma 2, accessory subunit)
- HNF4G (hepatocyte nuclear factor 4 gamma)
- UBE2C (ubiquitin conjugating enzyme E2 C)
- ASMTL (acetylserotonin O-methyltransferase like)
- APOE (apolipoprotein E)
- CASP6 (caspase 6)
- G6PC2 (glucose-6-phosphatase catalytic subunit 2)
- STIMATE (STIM activating enhancer)
- MPC2 (mitochondrial pyruvate carrier 2)
- DCTD (dCMP deaminase)
- CCDC59 (coiled-coil domain containing 59)
- CLEC16A (C-type lectin domain containing 16A)
- HOMER2 (homer scaffold protein 2)
- DICER1 (dicer 1, ribonuclease III)
- TRAP1 (TNF receptor associated protein 1)
- IGHM (immunoglobulin heavy constant mu)
- FNBP1 (formin binding protein 1)
- FKBP1A (FKBP prolyl isomerase 1A)
- COL4A3 (collagen type IV alpha 3 chain)
- KIF5C (kinesin family member 5C)
- ZKSCAN5 (zinc finger with KRAB and SCAN domains 5)
- NUSAP1 (nucleolar and spindle associated protein 1)
- FOXC2 (forkhead box C2)
- APOA1 (apolipoprotein A1)
- NUP62 (nucleoporin 62)
- CRISP3 (cysteine rich secretory protein 3)
- SDHB (succinate dehydrogenase complex iron sulfur subunit B)
- ADAM18 (ADAM metallopeptidase domain 18)
- BSPRY (B-box and SPRY domain containing)
- HAUS5 (HAUS augmin like complex subunit 5)
- CAPN10 (calpain 10)
- ZNF586 (zinc finger protein 586)
- CHRM3 (cholinergic receptor muscarinic 3)
- EDA (ectodysplasin A)
- UBE2L6 (ubiquitin conjugating enzyme E2 L6)
- CTDSP1 (CTD small phosphatase 1)
- APPBP2 (amyloid beta precursor protein binding protein 2)
- PRCP (prolylcarboxypeptidase)
- CUL9 (cullin 9)
- CALM3 (calmodulin 3)
- ERLIN1 (ER lipid raft associated 1)
- COL1A1 (collagen type I alpha 1 chain)
- LOXL1 (lysyl oxidase like 1)
- FN1 (fibronectin 1)
- RITA1 (RBPJ interacting and tubulin associated 1)
- NOX4 (NADPH oxidase 4)
- FAM234B (family with sequence similarity 234 member B)
- BAP1 (BRCA1 associated deubiquitinase 1)
- NPHP4 (nephrocystin 4)
- AMZ2 (archaelysin family metallopeptidase 2)
- DVL1 (dishevelled segment polarity protein 1)
- CTDP1 (CTD phosphatase 1)
- TSKU (tsukushi, small leucine rich proteoglycan)
- NREP (neuronal regeneration related protein)
- PHGDH (phosphoglycerate dehydrogenase)
- AKAP9 (A-kinase anchoring protein 9)
- ARHGEF6 (Rac/Cdc42 guanine nucleotide exchange factor 6)
- PSIP1 (PC4 and SRSF1 interacting protein 1)
- COQ8A (coenzyme Q8A)
- REG1CP (regenerating family member 1 gamma, pseudogene)
- PTK2B (protein tyrosine kinase 2 beta)
- SLC52A2 (solute carrier family 52 member 2)
- PKP3 (plakophilin 3)
- VWA7 (von Willebrand factor A domain containing 7)
- MPIG6B (megakaryocyte and platelet inhibitory receptor G6b)
- AP2S1 (adaptor related protein complex 2 subunit sigma 1)
- ESR1 (estrogen receptor 1)

Down-regulated or lower (89):
- PMPCA (peptidase, mitochondrial processing subunit alpha)
- PPP1R14B (protein phosphatase 1 regulatory inhibitor subunit 14B)
- NPBWR2 (neuropeptides B and W receptor 2)
- ZNF93 (zinc finger protein 93)
- PLXND1 (plexin D1)
- GABBR2 (gamma-aminobutyric acid type B receptor subunit 2)
- BHLHE40 (basic helix-loop-helix family member e40)
- IFT81 (intraflagellar transport 81)
- BMP7 (bone morphogenetic protein 7)
- ZZEF1 (zinc finger ZZ-type and EF-hand domain containing 1)
- ZP2 (zona pellucida glycoprotein 2)
- ZNF84 (zinc finger protein 84)
- KIAA0509
- CMPK1 (cytidine/uridine monophosphate kinase 1)
- ZSCAN12 (zinc finger and SCAN domain containing 12)
- CARMIL1 (capping protein regulator and myosin 1 linker 1)
- AMIGO2 (adhesion molecule with Ig like domain 2)
- ASMT (acetylserotonin O-methyltransferase)
- COX7A2 (cytochrome c oxidase subunit 7A2)
- CLIC4 (CLIC family member 4)
- IDH2 (isocitrate dehydrogenase (NADP(+)) 2)
- ZNF839 (zinc finger protein 839)
- ALDOAP2 (ALDOA pseudogene 2)
- POLR1HASP (POLR1H antisense, pseudogene)
- TOP2A (DNA topoisomerase II alpha)
- ARHGAP35 (Rho GTPase activating protein 35)
- DNASE2 (deoxyribonuclease 2, lysosomal)
- STAT5B (signal transducer and activator of transcription 5B)
- LPGAT1 (lysophosphatidylglycerol acyltransferase 1)
- AFM (afamin)
- BLOC1S1 (biogenesis of lysosomal organelles complex 1 subunit 1)
- FXYD6 (FXYD domain containing ion transport regulator 6)
- HOXA10 (homeobox A10)
- ESYT1 (extended synaptotagmin 1)
- CPNE6 (copine 6)
- ATP2B1 (ATPase plasma membrane Ca2+ transporting 1)
- CLCA2 (chloride channel accessory 2)
- EPS8 (EGFR pathway substrate 8, signaling adaptor)
- ATF1 (activating transcription factor 1)
- PMP22 (peripheral myelin protein 22)
- ACOT7 (acyl-CoA thioesterase 7)
- ZNRF4 (zinc and ring finger 4)
- ZNHIT1 (zinc finger HIT-type containing 1)
- NRCAM (neuronal cell adhesion molecule)
- ALG12 (ALG12 alpha-1,6-mannosyltransferase)
- ZNF821 (zinc finger protein 821)
- HDAC1 (histone deacetylase 1)
- CPNE3 (copine 3)
- GZMK (granzyme K)
- EGFR (epidermal growth factor receptor)
- HESX1 (HESX homeobox 1)
- CANX (calnexin)
- RARB (retinoic acid receptor beta)
- BAD (BCL2 associated agonist of cell death)
- AMACR (alpha-methylacyl-CoA racemase)
- ADCY9 (adenylate cyclase 9)
- AKT3 (AKT serine/threonine kinase 3)
- PSME2 (proteasome activator subunit 2)
- ST3GAL6 (ST3 beta-galactoside alpha-2,3-sialyltransferase 6)
- DAG1 (dystroglycan 1)
- TMEM109 (transmembrane protein 109)
- CDKN2D (cyclin dependent kinase inhibitor 2D)
- RRN3 (RNA polymerase I transcription factor RRN3)
- LRP10 (LDL receptor related protein 10)
- KIAA0513 (KIAA0513)
- CD24 (CD24 molecule)
- HCRTR2 (hypocretin receptor 2)
- CAPNS1 (calpain small subunit 1)
- LYRM1 (LYR motif containing 1)
- ARL1 (ARF like GTPase 1)
- IDH1 (isocitrate dehydrogenase (NADP(+)) 1)
- ZRSR2 (zinc finger CCCH-type, RNA binding motif and serine/arginine rich 2)
- JMJD6 (jumonji domain containing 6, arginine demethylase and lysine hydroxylase)
- CYB561D2 (cytochrome b561 family member D2)
- HNRNPH3 (heterogeneous nuclear ribonucleoprotein H3)
- ATP2A3 (ATPase sarcoplasmic/endoplasmic reticulum Ca2+ transporting 3)
- CDK2 (cyclin dependent kinase 2)
- NR2F6 (nuclear receptor subfamily 2 group F member 6)
- GP2 (glycoprotein 2)
- ITGB3 (integrin subunit beta 3)
- ZPBP (zona pellucida binding protein)
- BCAR3 (BCAR3 adaptor protein, NSP family member)
- ZNF862 (zinc finger protein 862)
- ETAA1 (ETAA1 activator of ATR kinase)
- CHN2 (chimerin 2)
- ZNF83 (zinc finger protein 83)
- ZYX (zyxin)
- PNLIPRP2 (pancreatic lipase related protein 2 (gene/pseudogene))
- ASB4 (ankyrin repeat and SOCS box containing 4)
